Gene set: DAPK1
Species: Homo sapiens
Database: Harmonizome dataset LINCS L1000 CMAP CRISPR Knockout Consensus Signatures
Description: death-associated protein kinase 1. Death-associated protein kinase 1 is a positive mediator of gamma-interferon induced programmed cell death. DAPK1 encodes a structurally unique 160-kD calmodulin dependent serine-threonine kinase that carries 8 ankyrin repeats and 2 putative P-loop consensus sites. It is a tumor suppressor candidate. Alternative splicing results in multiple transcript variants. [provided by RefSeq, Dec 2013] (NCBI Entrez Gene Database, 1612)
Link: https://ncbi.nlm.nih.gov/gene/1612
Set type: gene perturbation
Association: gene-gene associations by differential expression of gene A following perturbation of gene B
Measurement: gene expression by L1000 assay

Increased expression (249):
RTN2, OXA1L, EEF1A2, MAGEA3, CHGB, TTN, RFTN1, KLHL41, PCNA, MYBPC1, ACTA1, PKM, CAPN3, MYL1, ENO3, CKM, IFI44L, APOD, TNNC1, DUSP2, MYL11, TNNI1, MX1, MYL2, TNNC2,
DUSP5, ADM, MELK, TUBA4A, SIK1, SPRED2, FABP7, POPDC3, TNNT1, SLN, MVP, LY6E, PDE4DIP, TPM3, EREG, VDAC1, LGALS3BP, GUSBP3, CXCL13, MYOT, KLF6, ASS1, PEG10, CXCL10, SLC2A5,
UFM1, SLC25A6, ACTN2, SMPX, AK1, IL6R, CSRP3, RHOBTB3, ATF4, ATP2A1, FSCN1, DMD, ADH1B, MYBPC2, PLXNB2, SLC75A1, YBX3, PFN2, NEAT1, IER5, MAB21L1, TENT5A, FGG, HEATR1, GALNT14,
TPM2, PLA2G4C, SELENOP, ACTN4, MUC5B, RBM26, AKR1B10, ECM1, PLIN3, HSPB3, DUSP10, GPI, RNPS1, BIN1, UBE2G2, CYP26B1, IKBKE, PKD1P1, ACTC1, CREG1, TFRC, FASN, MYH2, MAGEA12, NEFM,
MAPK6, CDC20, NPIPA1, VAMP1, FKBP11, MYOZ2, IGF2BP3, SPATA20, DPP8, LSP1, HPGD, MYH3, RASGRP3, CD99, ME1, PPP1R15A, NRN1, OLFML2A, TNNI2, MB, RRAD, SNHG14, COX7A1, HSD17B2, CITED2,
RABAC1, TCF4, CTSG, TNNT3, SORBS3, LMNA, ACTA2, FAM30A, GAS1, CHRNA1, DMPK, SMPDL3A, ATF3, COMT, DEPP1, MSRB2, SETD5, RAB1A, PDLIM5, RORA, GRAMD1B, NVL, SPRY4, ZEB2, TDO2,
KLK5, IFI27, MYOZ1, HMOX1, GADD45B, LAD1, LGALS9, SLC2A3, MSRB1, ATP8B1, SCAF4, ISG15, CRYAB, SPEN, PDLIM2, SLC20A1, INSM1, HEPH, HSPB7, MYL3, PFKM, NAALAD2, MAEA, PON3, TRAF1,
ZMYM2, XAF1, FXR1, MTA1, AQP3, MAB21L2, CKMT2, XIC, OAS1, SFN, PCBD1, ASPA, ETFB, ARF1, HACD1, MBOAT7, NID1, PCOLCE, DCN, DDX21, USP13, CAND2, UGT2B17, STMN2, FZD7,
KLC1, IFIT1, COPS7A, BSG, OXTR, APOBEC2, CAPNS1, SGCE, AKAP8L, TBC1D4, GAS6, SCGB2A1, LRRC2, TCTA, DTX4, NCOR2, SNAI2, CASP7, ALOX5AP, PIGG, GTF2H2B, HLX, ZMYND8, DST, ZBED2,
METTL17, MYH8, JMJD6, LDB3, RYR1, PGAM1, GGA1, SAMD4A, MEG3, MYL4, CHAC1, PLAGL1, SNRPB, LAT2, CLEC11A, PITX2, GYS1, IVNS1ABP, BEX3, MAFG, RNF128, ETHE1, MBNL2, CASQ2

Decreased expression (250):
MMP7, SLC39A8, LCN2, ID1, ID4, NTRK2, TRPS1, TFF1, PRKACB, ESR1, PITPNC1, TXNDC9, EIF5A, LYZ, PCP4, OLFM4, MT1M, HAT1, RTN1, LSM5, NANS, NMU, FAM171A1, CSGALNACT1, PLBD1,
CFB, CPE, GLUL, ZHX2, TMSB15A, STK39, PRKAR2B, ADIRF, AGR2, BIRC2, EPCAM, SLC4A4, MT1F, VWF, ARG2, FGF13, S100P, MGP, NBL1, TMT1A, LGR5, SOX17, PTPRN2, CHST2, ROBO1,
CAB39, SCUBE2, CDC42, STEAP1, ALCAM, NIBAN1, ARNT2, CRYM, GNG11, EFNB2, MECOM, MICAL2, TOR1A, OSBPL10, GOLM1, LPAR6, ACP3, ANPEP, SCARB2, CX3CL1, AZGP1, SORD, ERBB4, H2AC6, VTCN1,
ZFP36L1, TGFA, SPARCL1, NACC2, SPOCK1, ATP6V0E2, ENC1, NKX3-1, ZNF423, HDAC4, TFPI, SNRPG, MSLN, GLUD1, TSPAN13, LIPT1, ADI1, TBC1D9, RFC5, HYOU1, CAVIN2, KIF14, MLPH, S100A8, KRT18,
NEBL, CPA3, RGS10, COBLL1, DHRS3, RPS6KA2, KRCC1, NCAM1, SLC25A14, ANOS1, PKP4, APOLD1, ANXA3, GIMAP6, TWSG1, UBR7, YAP1, NRGN, HEY1, FZD5, CAND1, GPM6B, COL9A2, H2AC8, CETN2,
PRPF4, MCUB, SERPINA3, KLK2, CD320, CHRDL1, KLK3, PPBP, EEF1E1, REG3A, GNS, ST6GAL1, CYP1B1, NUDT4, CCL14, FZD6, WTAP, IFRD2, ANO1, GALNT6, PITX3, MT1E, FGFR3, NEDD9, NOTCH2,
CMPK1, RNF130, PDGFC, POLR2D, RASGRP1, LYN, KAT6B, CD9, PRPF40A, MRPL13, ABCC4, SNX10, SFRP4, MT1G, RESF1, NPM3, PLAAT4, TXNIP, EPN2, RCN2, ICAM2, BMP7, HLA-DMB, HEY2, CLGN,
BCR, COX7B, CEP70, CD96, NUDT21, VAV3, RLIG1, METTL18, FAM107A, DYNLT1, ASRGL1, SH3BP4, ESYT1, PSMF1, NTS, TCEAL4, HS2ST1, SAXO6, DNM3, GPR17, LXN, ZFAND1, CNN1, MAFB, FBP1,
PIK3R1, MT1X, ODC1, EGFL6, COXFA4, EHF, PSMD14, NDC80, GLIPR1, ERLIN2, ARHGEF3, GTF2H5, CRISPLD2, BIRC3, DERL2, MAPK1, B3GALNT1, PNMA1, CPD, SOX9, FOXA1, IL27RA, AQP9, FAM162A, SERPINB8,
ELK4, RTN3, TDP2, PAGE4, OSBPL8, TSPAN1, TSPYL5, TTC19, COL1A2, WIPF1, BPHL, CPB1, GALNT3, ELAPOR1, ZSCAN16, MRS2, TGIF2, ITGAE, FRAT2, TGFBR2, POGLUT2, CSF2RB, DSCC1, MSMB, CTSB
